DCUN1D4
Homo sapiens, CM4AI KOLF21J CRISPRi Gene Perturbation Atlas, Harmonizome

Up-regulated genes (273):
ALLC, GSDMA, OPN1SW, ZNF560, ISLR, FGF8, EMP1, MAEL, NDP, TOPAZ1, SCRT1, MAP1LC3C, PIGM, ZBTB16, PKD2L1, SLC52A1, TEX38, KCNA5, COL16A1, CYB5D1, LRRD1, SIRPA, TMEM184A, UGT1A8, TBC1D10B,
TH, PANK4, PHOSPHO1, CA5A, LHX3, TMEM86A, ZNRF3, CERS5, KIF24, SLC25A46, SPDYE6, MEIKIN, ECM1, DNAJC5G, BZW1, FGF6, LRRC39, ALKAL1, RAD21, LRIG2, BLNK, GSG1L2, HLX, NECAB2, GC,
PCDH8, C1QTNF9B, EIF5AL1, SPATA9, EYA4, TNFAIP1, B3GNT3, ANKRD55, SDR9C7, LOX, TMPRSS11E, GMCL1, SFTPB, ABCA4, TAF1A, LHX2, LGALS7B, SERPINB7, ABCC9, SUMF1, HCST, MCCD1, SMIM22, OR2A7, CKAP5,
GATA1, ARHGDIB, POLR2G, GYPB, CCDC138, CD8A, KLK15, AQP1, TSPAN1, IL11, NUFIP2, SLC2A10, CSTL1, ARB2A, ASCL4, NUTM2B, AXDND1, TMEM128, OR2A12, LGALS2, GNE, CALR3, ZNF626, DMP1, GNB2,
SPDYE11, TRAPPC3L, CT55, SMURF1, CDC42, KCNA6, H4C15, LVRN, TTR, IMPG2, KISS1, TBX3, OR9H1, VSTM2A, SLC31A2, RNF38, PLEKHF2, ATG7, TPPP, ASIC4, TBX20, MYOZ2, FAM222A, ZBTB8B, SEPTIN6,
PLCH2, SPAAR, STOML3, TFEC, SPAG8, ATP13A4, GPR21, SEPTIN8, ZNF534, NBPF14, SULT6B1, NR5A1, DNAH12, CIMAP1A, KCNE4, NOTCH2, EXOC3L1, PITX1, SUN3, IL16, TAF7L, ROM1, INTS5, TMEM132C, DBH,
H4C14, IMPG1, LRRC61, KLHL33, ACTL10, CYP2A13, OR6F1, RETREG1, PFKFB2, KLHL1, CPLX4, RSPH10B2, MICAL2, ITPR3, S1PR2, PRH2, CD5, SMIM31, LOC112694756, SLC16A13, NGB, IGSF22, NSRP1, VWA7, ANKMY2,
CYP2E1, SLF2, TBXA2R, NOTUM, PPP1R3G, TEX13C, FAM153A, KANK3, NXPE1, RAD21L1, CLCNKB, ASCL2, ZACN, P2RX2, PLAT, TRAPPC3, KNG1, RUFY4, SPMIP11, PAQR9, NPAS1, AKAP12, MUSTN1, GREB1L, CCDC9B,
MFAP5, RBBP7, SELENOF, SIRAL1, CERS3, INHA, MARVELD3, SLC26A4, TMEM121, AMMECR1, TANC2, KLF1, CXCL9, SERPIND1, RNASE9, INVS, VWDE, KLK14, GPR68, HK2, LHFPL7, CLDN34, IL17REL, EBLN1, TBC1D28,
BIN2, COLEC10, TLN1, ALPG, ELAVL4, HRH1, GPR62, P2RX7, SLC13A5, BATF3, SCN3B, DHX58, LRRC63, NKAPL, TM4SF5, DNAH8, CYP26B1, TMEM236, CIMIP3, VCX3A, MED7, DOC2B, TACR2, FLT3LG, SKOR1,
TNFSF4, PRDM16, STARD6, ANOS1, ADAM11, GALNT9, GNB5, SCGB1A1, LRRC28, FRMD7, HPDL, IL17B, CFAP144, KLK7, STAP1, C20orf144, GPD1, ASB17, TCF21, ACHE, NOTCH2NLB, SFTA2, GTF3A
